Organism: Homo sapiens
Source: Enrichr library L1000 Kinase and GPCR Perturbations
Set type: genes differentially expressed after knockdown, knockout, mutation or overexpression of the named gene
Resource: https://clue.io/

Up-regulated or higher (300):
ABHD6, ACAT2, ACVR2A, ADAM12, ADAM5, ADTRP, ALAS1, ALX1, ALX3, ALX4, ANP32B, AP5S1, APOC3, APOO, ARF6, ARHGEF2, ARL6IP4, ART1, ASH1L, ATP6V1C1, ATP6V1G1, BCAT2, BCL2L13, BCR, BEST1,
BPTF, BRF1, BTBD18, C11ORF48, C2orf42, C9ORF38, CACFD1, CASP8, CASS4, CBLIF, CC2D2B, CCDC57, CCDC90B, CCR2, CEBPD, CEP290, CETN3, CHIA, CHST4, CIITA, CLIC5, CLUL1, CNOT9, CNPY3, CNTN5,
COL4A3, CPLANE2, CPT2, CTIF, CTNS, CUZD1, CXCR1, CYFIP1, CYRIB, CYSLTR1, DDR1-DT, DDX23, DDX49, DEPTOR, DESI1, DHX58, DKC1, DNAH17, DNAJC17, DNAJC9, DNAL4, DPEP3, DVL2, EFNA5, EIF2B2,
ELP6, EML3, EMX1, EOLA2, EPAS1, EPRS1, ERG, EXO5, EXOSC2, FAABTP, FAM120C, FAM76A, FARP2, FASN, FASTKD4, FAU, FIS1, FNDC11, FOXO3, G6PC2, GAL3ST1, GAS6, GBX1, GCN1, GDF9,
GJA9, GJB4, GLCE, GLO1, GM2A, GPATCH8, GPR107, GPR173, GSTCD, H2AC16, H2AC4, HEMK1, HFE, HMGN1, HNRNPM, HSD17B1, HSD17B14, HTR1B, ICAM3, IFNA10, IFT54, IL13RA2, INE1, INSL3, INSL6,
ISG20L2, ITGAE, KBTBD4, KCNJ5, KIAA0753, KIAA0930, KLHL35, KRT19P2, KXD1, LAMA3, LAT2, LCMT2, LCP2, LIMK2, LIN28A, LINC01711, LIPF, LOC100505870, LOC100505960, LOC100506571, LOC257152, LRIT1, LRRC49, LSM4, LY6G6E,
MACF1, MACO1, MAP3K7, MAP7, MAPK9, MAPKAPK5-AS1, MAPKBP1, MAU2, MED12, MFAP3L, MFN1, MMRN1, MRPL58, MRPS34, MTF1, MTMR9, MTNR1B, MTRF1L, NCR2, NDUFA13, NEU3, NFATC1, NFS1, NGDN, NOL12,
NR1H2, NR2F6, NSD1, NUBP2, OR1D2, OR5I1, OTUD4, PABPN1, PAFAH1B2, PAM16, PARK7, PCDHA5, PCID2, PDHX, PEPD, PHF20, PIBF1, PLA2G7, PLEKHJ1, PLEKHM1, PNISR, POLR2B, POLR2J4, POMC, POU2F1,
PPA1, PPFIA1, PPP1R37, PPP4R2, PRKAG2, PRO2964, PRPH2, PRY, PSG3, PSMC1, PURA, QPCTL, RAB20, RAB30, RACK1, RAD52, RALYL, RBM10, RBM39, RCVRN, REPS1, RGS11, RHPN1-AS1, RIOX2, RPL6,
RYR2, S1PR5, SAG, SATB1, SAV1, SCLY, SELE, SETBP1, SGCD, SHH, SIGLEC7, SLC16A5, SLC22A14, SLC25A10, SLC25A3, SLC45A2, SLC6A7, SLC8A1, SLCO1A2, SLTM, SMPD3, SNRNP25, SNRPA, SNX13, SNX29,
SPANXC, SPART, SPHK2, SQOR, SUGP1, SYCE1L, SYCP1, SYNGR4, TARDBP, TBC1D22A, TBC1D2B, TBX10, TCEAL2, TCOF1, TEK, TEP1, TGDS, TIMM8B, TLR6, TNC, TOP6BL, TRAM1, TRAV8-3, TRMU, UNC5B,
USE1, USP19, USP29, UTS2, VAC14, VAV3, VEGFD, WASF3, WNT1, WNT2, WRAP53, ZBED1, ZBTB44, ZBTB7A, ZMPSTE24, ZMYM2, ZNF136, ZNF302, ZNF331, ZNF335, ZNF354A, ZNF510, ZNF562, ZNF8, ZNHIT2

Down-regulated or lower (300):
RPS13, ACTN3, CADM3, OGG1, SGSH, HS2ST1, APOE, SOX30, UBR4, ANKZF1, RBM12, TATDN2, ADGRB1, FES, C2orf72, DENND4B, COX11, KHDRBS1, COPS8, VN1R1, ENSA, SULT4A1, CDK11A, HMGCL, MASP1,
OMG, AGAP2, ZFR2, CD7, AKAP11, TP53TG5, PACS1, CLBA1, MSH6, NOVA2, H1-1, CYP3A43, N4BP3, CCDC47, TRBV10-2, SETD1A, NCKIPSD, SCPEP1, TCEAL4, CNTNAP3B, TUBG2, KRTAP2-4, SI, CDX4, APPBP2,
IFNA2, TNXB, CDH10, ADAMTSL2, RFC2, DGKE, LPA, DPY19L1P1, IL5, MLLT11, FBXO41, INPP1, PLG, SCAPER, KRT35, POFUT1, FCAR, PXN, NUP210, MTCH2, RPS10, TPM1, TBCCD1, SIKE1, NPAS3,
MIPEP, KIAA0087, SCN1A, TRD, ELAVL2, MFAP3, ERP29, ARFIP1, STAU1, GFRA2, TEX261, HCAR3, SLC22A13, GPR4, ARSF, AP1AR, FLJ11292, GP2, PCDHGB5, ABHD5, PCYT1A, LINC00588, COPB2, SPRY4, CST4,
ELK1, GDF10, ZC3H7A, H2BC17, ZNF174, ANKRD26, SPRED2, PAK2, PRKAA2, OR1E1, KLF17P1, POU3F1, ZNF639, ITGB5, SLC9A7, FBXO40, ACTR3B, PPID, KCNK10, TTC21B, EPHB4, FRMPD4, PCDHB11, FOSL1, SLC25A30,
SLC25A12, LIMK1, MUSK, RANBP2, GTF3C4, ST8SIA1, MAPT, INPP5J, CDK6, GRM7, AKR1D1, ADRA1A, CCT8, ASMT, ZFP37, UNC119, CHRNA1, SERPINA7, ATXN1, LBR, PRKAR1B, HNF4A, CDH22, TPSD1, C14ORF56,
MYCNOS, ANKRD34C, AGFG2, CSK, H2AZ2, TECTA, NCR3, HSDL2, PRMT8, SLC35D2, FGD1, CEP104, ERC2-IT1, COG4, CAND2, PLCG1, YTHDC2, CIZ1, KLK15, TAGLN3, IGH, FCN2, CNR1, EEF1G, SNTB2,
NEURL1, RCC1L, IPPK, ESD, NCKAP1, ADCY6, ZNHIT6, PCYT1B, MALT1, USP7, BDH1, SYT11, PRAF2, GRM5, TGOLN2, DLK2, CAND1, ID2B, HNF1A, HSPG2, MAST2, SLC19A3, F13B, YY1AP1, TIMP4,
MAN2B2, EPB41L4A-DT, CYP2U1, SHANK2, SNW1, SLC16A4, PSPN, SEC14L1, CYBC1, KANK3, ENDOD1, WASHC3, MT4, PACC1, NELFB, PSMD1, KCNC4, AIRE, SYT1, TOX4, SCAND2P, ATP6V1D, TACO1, ARMC8, CEND1,
ASB1, BRD3OS, QRICH1, NDUFC2, BCAS3, ZC3HAV1, PNLIPRP1, CLTC, ECH1, GABRA1, NDP, NAGPA, ATP2C1, PIK3C2G, JAK3, BPHL, ERBB3, H2BC11, KIFC3, VENTX, PDCD1, CHD2, PPP1R12A, PKNOX1, MAGEB1,
CLPP, GTF2I, DAPK3, PRKCD, RAD23B, GRIN2B, FLOT1, DELEC1, PCNX1, SMIM8, GRIA3, ANKRD36BP2, ARHGEF26, SH2D1A, ADAMTS8, ENTPD2, COPS2, CNN2, OR3A2, PLEKHB1, TACR1, MDM2, IL15RA, GPR32, SNF8,
AP4S1, BUB1, LARGE1, PRKN, SOAT2, CCSER2, LOC157627, SSR3, COMT, PI4KB, IL2, OGFR, UCN, KRTAP5-8, KCMF1, IQSEC3, TSPAN9, MTTP, PHEX, TCL6, PTCH2, CTNNAL1, ZNF804A, ZNF556, H2AX

Gene list: MCHR2 knockdown 96h MCF7
